Organism: Homo sapiens
Source: Enrichr library LINCS L1000 Chem Pert Consensus Sigs
Set type: genes differentially expressed after treatment with a drug or compound
Resource: https://maayanlab.cloud/sigcom-lincs/#/Download

Up-regulated or higher (241):
ABCC3 ABCC4 ACAT2 ACOT13 ADAM28 AFP AKR1B10 AKR1C1 AKR1C2 AKR1C3 AKR7A2 AKR7A3 ALDH3A1 ALDH3B2 ALG5 ALG8 ALPL AMPD3 ANOS1 ANXA10 ANXA4 ANXA5 ANXA6 APPBP2 AQP3
ARG1 ARHGEF6 ASAP2 ASCL1 ASS1 ATP5MF ATP6V0E1 BCAS1 BCL11B BID BOLA1 C5 CA12 CALCA CALML5 CAPRIN2 CARHSP1 CCDC91 CCL20 CD48 CD96 CDC25B CHI3L1 CHP1 CHRNA9
CHST1 CLEC2B CLN5 CLNS1A CNPY3 COL1A1 COQ10B CORO1A COX5B COX7B COXFA4L2 CP CRABP2 CREB3L1 CRIP2 CST3 CTSE CTSV CXCL5 CXCL8 CYB561 CYP24A1 DAPK1 DCPH1 DHCR24
DNAJB6 DSG3 DYNLL1 EIF1AY EPHX1 ETNK1 ETV1 F5 FABP5 FAM162A FBXO21 FCER1A FGFR3 FKBP11 FOXD1 FTH1 FUCA1 GLI2 GLTP GMFG GOLPH3L GREM1 HACD1 HAL HBS1L
HDDC2 HDGFL3 HEBP1 HIKESHI HMGN5 HOXC10 HP HPGD HSD17B2 IER3IP1 IL1RN IMPA2 IQGAP2 ISOC1 ITM2A ITPR3 JUP KCNJ15 KCNN3 KDM5D KIT KLHDC2 KRCC1 KRT16 KRT6A
LAMP3 LAPTM4B LBH LMO3 LOX LY6D LY96 LYPD3 MAOA ME1 MFSD6 MMP9 MPHOSPH6 MRPL57 MRPS35 MTX2 NANOG NDUFB1 NEFM NFKBIB NOTCH3 NPM1 NQO1 NR2F6 NSA2
NTS NUDT11 NUSAP1 OAS1 OBSL1 OSBPL3 P4HA1 PDCD2 PEBP1 PI3 PIK3IP1 PLPP1 POU2AF1 PRDX1 PRDX4 PRSS12 PSMD4 PSPH PTGER3 PTGS2 PURA QPRT RBM34 RBP1 REEP5
RGS10 RHOH RIT1 RPS4Y1 S100A10 S100A2 S100A7 S100A8 S100A9 S100P SAP18 SCD SDC2 SELENOP SERPINB3 SERPINB4 SERPINH1 SFTPA2 SFTPB SH3YL1 SLC23A2 SLC27A2 SLC35F2 SLC7A11 SOX11
SPAG16 SPINK1 SPINT2 SPRR1A SPRR1B SPRR2B SQLE ST6GAL1 SYNGR3 TAF9B TBC1D8 TBCB TLE5 TM4SF1 TMED3 TMEM134 TMEM14A TMEM258 TMEM59 TMSB15A TMT1A TNFRSF21 TNIP1 TPD52 TRAPPC6A
TRIB2 TRIM16 TSPAN13 TSPAN6 TSPAN8 TTC1 TXNDC9 TYRP1 UCP2 UST VPS28 WT1 WWOX ZIC1 ZMAT3 ZMYM2

Down-regulated or lower (246):
STXBP1, ADIRF, KRT15, GALC, AREG, DEFA5, ADIPOQ, MMP7, PAGE4, CASP1, PRDX2, CDCP1, SCG5, RHOBTB3, LGALS1, SLC47A1, PLA2G2A, SCGB1D2, SERPINA5, PIGR, KRT19, LUM, DDAH1, ID3, PNMA8A,
INPP5A, SLK, CXCL14, FERMT2, CPE, REG3A, ARMCX3, FHOD3, RARRES1, TMEM176A, KHDRBS3, GREB1, CD200, CFD, ALAS2, PTN, MED24, AZGP1, HIRA, MT2A, KDELR3, DLD, TSPYL4, ARHGEF40, FADS3,
LGALS3, CHAC1, FHL2, PRAME, VCAN, NEFH, SCGB2A2, PLIN2, HOXB6, MPO, NID1, CDC42EP3, SLC5A6, INHBA, LAMB1, PLTP, RCAN1, LYST, PCOLCE, ATP8B1, EFEMP1, PTPRO, VTCN1, PABPC4, B4GALT5,
CHMP4A, P3H2, MME, ISLR, TLR4, NAT1, NAV2, DKK1, IFI27, TIMP2, METTL17, ABCA8, MITF, NUP107, GOLGA8H, RNF43, MT1HL1, TACSTD2, CASK, GABRP, AOC1, CCND2, DFFB, NNT, RBP4,
MET, PTPRE, DLK1, PRKAG2, ERBB2, TNC, CLDN3, ALDH1A2, RAB11FIP1, CNN3, TCIM, TMEM158, SPOCK1, IGFBP6, MT1H, ARNT2, CDC20, COQ8A, SOX9, TMPRSS3, EPHB2, MEIS2, CRISPLD2, CRYBG1, TSC22D2,
ICAM1, ARHGAP29, MFAP2, PLAU, RAP1GAP2, ZBTB18, SEMA5A, RAI2, RAB27A, THBS1, SGCE, SRGN, CHD7, DCN, NOX1, ABCB1, CEACAM1, PDE4B, CUX1, SAMD4A, ADAMTS1, NDRG2, FAM3C, IL1R1, EGR1,
ZNF160, NKG7, FILIP1L, TATDN2, ZNF22, IGF1, GPD1L, WASHC4, MT1E, SERTAD2, HBD, CEBPA, SLC15A2, SLC39A8, PRKAR2B, MAOB, PPP2R5E, ZBTB20, ZNF721, SUN1, MT1F, CILP, PEG10, PDP1, PDGFRA,
TFPI2, RARRES2, AXL, SLC7A5, EXOSC4, FNDC3B, HNRNPH1, GLIPR1, PRSS21, PCK2, NEDD9, NPIPB3, ECM2, AGR2, OLFM4, TFF1, LTF, AMOTL2, OAT, RAC2, SERPINF1, SDC1, XBP1, NOTCH2, CTSK,
EXT1, MT1G, RPL10, DIXDC1, PARM1, PDGFD, CCN1, PLK2, SNX7, ID4, EPCAM, HOXB7, DPEP1, SORBS1, NOTCH2NLA, XPNPEP1, NFIB, NR2F2, APOD, SRPX, REG1A, PARP2, MPP1, PJA2, AP2B1,
SCGB2A1, QKI, SERPING1, TMEM176B, ACAT1, REG1B, LGR5, PSMD2, VCAM1, KCNN4, DEFA6, MSX1, NRP1, CXCL11, MICALL2, GPM6B, CX3CL1, KRT7, PRR11, CXCL12, DACH1

Gene list: Tylosin
